# Tofacitinib

Organism: Homo sapiens
Source: Enrichr library LINCS L1000 Chem Pert Consensus Sigs
Set type: genes differentially expressed after treatment with a drug or compound
Resource: https://maayanlab.cloud/sigcom-lincs/#/Download

Up-regulated or higher (248):
A2M, ABCB4, ACACA, ADGRA2, ADGRL3, ADORA2B, AHNAK, ALDH3A2, ALOX5AP, AMACR, ANOS1, ANP32A, AR, ARHGEF12, ARID1A, ASPM, ATP8A1, AUTS2, B4GAT1, BAZ1B, BCAM, BCL11A, BLVRA, BRIX1, C1QA,
C1QB, CA11, CA12, CAPZB, CCDC86, CCDC88A, CCL2, CCN3, CCNB1, CCNB2, CD14, CD177, CD58, CDC20, CDK1, CDK6, CENPE, CENPF, CHERP, CHI3L1, CHST2, CITED1, CLEC3B, COG7, COL4A5,
COLEC12, COXFA4L2, CRABP2, CREG1, CST6, CTSH, CUL1, DBF4, DLGAP5, DNAJC7, DROSHA, DUSP14, EIF2AK1, EIF4G3, ELP1, ELP5, EML3, ENC1, ENG, ENPP2, ERBB3, F12, FAM3C, FASN, FBN2,
FCER1A, FCER1G, FCER2, FEN1, FIS1, FKBP11, FLT1, FMO3, FOXD1, FZD2, GAL, GALNT14, GCLC, GOLIM4, GPATCH8, GPER1, GPR88, GPX3, GRIA2, GSTA4, GSTT1, GTF2I, HERC1, HLA-DPA1, HMG20B,
HMGCS1, HOXB2, HOXC10, HPGDS, IGFBP2, IGLL1, IL2RB, IRF8, ITGAM, KANK2, KAZN, KIF20A, KIF4A, KLHDC10, KRT16, KRT17, KRT18, KRT7, LAMA4, LEF1, LGALS8, LGR5, LIMA1, LMNB1, LRBA,
MAP3K4, MAPKAPK2, MCM3, MCM6, MED24, MEST, MET, MIA, MICAL3, MID1, MPPED2, MRPL9, MRPS2, MYO7A, MYOF, NCKAP1L, NES, NETO2, NIPBL, NIPSNAP1, NNT, NOTCH1, NOTCH3, NR2F1, NUP160,
NUP205, NUSAP1, NXN, NXT2, OLFML2A, P3H2, PAFAH1B1, PCBD1, PCLAF, PDAP1, PEG10, PIEZO2, PIK3C2B, PIK3R3, PLA2G2A, PLBD1, PLCB3, PMM2, PMP22, PPIC, PRAME, PRC1, PRPF19, PRPF8, PRR5,
PRSS23, PRUNE1, PSMD10, PTCH1, PTGER4, PTN, PTTG1, RAB38, RACGAP1, RAD23B, RASA1, RBM23, RBM48, RCAN2, REPIN1, RGCC, RHOA, RNASE1, RNPEP, RTN1, RXRA, S100A4, S100A8, SACM1L, SAMSN1,
SDC2, SERTAD2, SETD2, SHOX2, SIAH2, SKP2, SLC16A1, SLC1A3, SLC27A5, SLC2A1, SNCAIP, SNTB1, SOX11, SPEN, SPON1, SPRY1, SPRY2, SRRM2, STK26, SUV39H1, TAF15, TARBP1, TARP, TCF4, TCTA,
TGM2, TIMP3, TMEM14A, TMEM176B, TNC, TNS3, TOP2A, TPSAB1, TPSB2, TPX2, TRRAP, TSKU, TTC38, TYMS, UBE2C, USP3, USP48, USP7, VPS72, WASL, WDR70, XCL1, XYLT1

Down-regulated or lower (241):
TRIM22, SLC38A2, PPARGC1A, BMP6, CPE, CTBS, ATF3, MT1HL1, TCP1, KYNU, PPP2CB, CFD, IER3, PPIF, ELK3, DCN, BRCA1, ISG15, PTPN1, DKK1, HERC6, CHAC1, ATP6V0B, SERINC1, IFI6,
SERPINA5, GULP1, NEBL, GMDS, E2F2, LAMP3, RIPK2, EGR1, TBC1D9, FZD6, DUSP6, KRCC1, PRKAR2B, ASRGL1, ZFPM2, ALDH2, TFPI, PSAT1, ZBTB16, MAMLD1, PPOX, AMIGO2, CD55, ABHD5, PELI1,
NT5E, PCK2, ANXA1, SRPX, RXYLT1, HMOX1, S100A7, OASL, GSTM3, TIPARP, ISG20, MT1M, PNMA1, HSBP1, CEACAM6, OAS2, CXCL2, MT2A, SLC19A2, PHLDA1, BEX4, ANXA3, UBE2B, SCGB1D2, LY75,
MT1F, EIF5, MLF1, S100P, VAT1, PPP3CA, CAB39, RNF103, SP100, DOK5, NGRN, TOB1, STX7, OAS3, MCUR1, HERC5, CHIC2, CCK, SLC43A3, MT1E, GLRX, BCAS2, PEG3, SCGB2A1, NUP58,
CITED2, PTTG1IP, IFIT3, SERPINA3, MTFR1, LMO2, DNAJC6, IFIT5, TFPI2, EGR3, IFITM1, IFI27, TUBB2A, IFIT1, PDP1, NMI, ZBTB18, MAFG, PSCA, HSPA6, ANXA5, SGK1, CXCL8, MAP1LC3B, IFI44L,
SSPN, STEAP1, MX1, KLF2, SAMD9, EAPP, GNG11, DUSP4, SLC7A11, PLLP, GCH1, CCNE2, VPS35, AREG, CIRBP, CLDN10, ZFP36, SLC38A1, THBS1, POLR2K, BTG1, CNIH4, RSAD2, IFI44, ZNF281,
SERPINE2, NQO1, FOLR1, TM4SF1, SLC31A2, UPP1, PMAIP1, MMD, F3, RRAGD, SAT1, CRISPLD2, CYP1B1, AK4, ATRAID, SNAI2, TSPYL5, HAT1, MX2, GMPR, ALDOA, HAL, MT1X, DDX21, STAT1,
IRF7, KDSR, PPP2R3C, CDKN1A, COL14A1, MAL, DAXX, IFRD2, ENPP1, PDZK1IP1, ATP6V1G1, VTCN1, COL10A1, TFDP1, MT1G, CCN1, DYNLT1, CSGALNACT2, IL1R1, NUP93, GRAMD1C, CYP27B1, CRISP3, CSTA, MT1H,
ADD3, KLHL21, SIRT5, GOT1, DSE, CCN2, CEBPB, TMBIM1, PLSCR1, MICB, CLGN, CXCL12, BCAT1, MARCKS, SURF1, DPYSL2, GNG5, IL15, CYCS, PCDH9, SLC35E3, UBE2A, ID1, CYP4B1, MKNK2,
CYBA, ECM1, GREM1, MCUB, SLC39A8, BIRC3, F2RL1, CLC, CCL20, DNAJB4, CDKN1C, ACVR1, C7, G0S2, TSC22D3, OAS1
